Organism: Homo sapiens
Source: Harmonizome dataset LINCS L1000 CMAP CRISPR Knockout Consensus Signatures
Set type: gene perturbation
Association: gene-gene associations by differential expression of gene A following perturbation of gene B
Measurement: gene expression by L1000 assay

Increased expression (249):
ALDH1A1, HSPA1A, PTGS2, CXCL8, PLK2, SERPINB2, AKR1C3, TIMM22, TM4SF1, CXCL2, SLC12A2, H2BC12, CXCL1, PPP1R15A, FBN2, SMAD3, MNAT1, EGR1, KRT18, S100A11, KANK1, RHOB, FN1, P3H2, HERC6,
ADAMTS1, CD9, NTS, BDH2, EFNB2, HMOX1, CITED2, MET, HMGCS1, IKBKE, MT1X, ABLIM1, TNFSF10, NOP56, ERBB4, MAPKAPK5, DKK1, INHBA, IFI27, CST3, INPP4B, TSPO, NUPR1, UBE2L6, PCNA,
TOB1, GPRC5A, TFF3, BAMBI, OSBPL10, SGK1, SNAPC1, IL6, PRSS21, HK2, S100A8, DDIT3, PROM1, CA9, LIMCH1, SLC16A4, TRIB3, BAZ2B, BBX, DACH1, STXBP6, KRAS, AMIGO2, BRD2, PMAIP1,
PTPRA, ABHD4, VGLL4, PXDC1, TCN1, JUNB, AKR1B1, TPSAB1, CMAHP, TPD52L1, MYLIP, FNDC3B, CFB, DYNC1LI2, IRX5, CXCL3, VWF, BIK, AREG, FUT8, ANXA4, CDH2, MYOF, ITGA5, GCNT1,
NEU1, VTCN1, MFAP5, GADD45A, PMP22, FOSB, TMEM260, FOLR1, SYT1, ANXA3, JAG1, MYO6, PDGFC, IER5, MB, BTBD3, CEACAM6, IGHMBP2, CDK2AP2, SFRP1, BTG2, IGFBP6, LIPG, ODC1, CALR,
TSPAN1, EDN1, GALNT14, DYNLL1, PLEKHB1, MYC, PUM3, TCEAL9, MKKS, UTP14A, CD34, QSOX1, GSTP1, KLF4, SLC2A3, MRPS30, AUTS2, ARHGEF3, GATA6, NDRG1, ARHGEF2, ASAP2, VEGFC, GPNMB, C21orf91,
C3orf52, KLHL24, PTPRD, HSPA5, TDRD7, AKAP12, XIC, BMP7, GAS6, MX2, SMURF2, SPOCK1, STX3, NPC1, AGAP1, MAP4K4, PKM, RBCK1, NAV3, PCCB, SNRPD1, EFNA1, CORO1B, NRG1, GLB1,
SLIT2, PEG10, SAT1, AIP, DOCK9, MAST4, JMJD6, KMT5B, MCM2, MAGEA3, UBA7, GRIA2, BTG1, SNAP25, CCNA2, TAC1, SLC3A2, EGFL7, SLC2A6, OSBPL1A, RGS13, SEC61G, RNF19B, IGF2R, CEBPG,
SPRY2, ING3, LIMD2, S100A9, CD55, H2BC5, IFIT3, PLCB4, KIF5B, TNFAIP3, PROCR, S100A10, HSD17B12, RHOBTB1, LONP1, TLK2, SOX17, HBEGF, TMEM248, LRIG1, CDS2, TGFA, ARHGAP29, PTHLH, ABCC1,
EMP1, SLC38A1, MVP, RAB11FIP1, BST2, CREG1, DCT, IGSF3, NEDD9, HNRNPDL, SLC48A1, IL33R, UCHL1, SYNCRIP, SORBS2, GRN, ENAH, SERPINB8, MGP, FXR1, REPIN1, GSK3B, DSG3, ACKR3

Decreased expression (249):
XPO7, CA2, WASHC4, COL3A1, RPS4Y1, NUSAP1, STK10, EEF1A2, SERPINF1, MYBPC1, ALDH5A1, ARG1, CDCA4, SCUBE2, CCL5, LTF, SIRT3, THY1, CALML5, GRB14, S100P, SERPINA3, STEAP1, LCP1, TFAP2C,
MARCKS, MPC2, CD8A, CXCL12, IL2RB, FABP7, DCN, GREB1, PPP1R13B, CCL4, FGFR3, HOPX, NPY1R, OLFM1, SERINC5, CNPY3, TBX2, A2M, COL5A1, CAMK2N1, LUM, ALOX5, COL6A2, ADAM28, DHDDS,
AQP3, CHKB, ACTA1, PDLIM3, ATAD2, EIF1AY, ADGRG2, HPGD, CPS1, ASS1, DHFR, MREG, UBE2E3, EIF5A, SORD, MSMB, PER3, RDX, NR2F1, ID4, KRT1, MOXD1, G0S2, ID3, PEG3,
CHPT1, FCGBP, PPP4R3A, SPOCK2, MTERF3, CP, BID, ACP3, CXCL13, SH2B3, NELL2, MMP9, IGFBP1, AQP9, IGF2BP3, KMO, DEFB1, SLC38A4, CDH1, CCNB1, SERPINB9, CCR7, DNASE1L3, PRKCA, NDN,
ABHD6, DENND2D, ADH1C, CLEC7A, ORC1, SLC35E2B, MAN1C1, GZMA, HAL, CHP1, RFTN1, GLRX5, S100A7, GATM, CPOX, VDAC1, RRM2, ANXA6, TAF9B, ASPN, RUNX3, ARNT2, CD99, SORL1, HSD11B1,
SGPP1, SPON2, CPE, GPM6B, TGFBR3, SPARCL1, EGR3, GZMH, VCAM1, SNX7, FRZB, CDO1, DCXR, LOXL1, HAMP, MAP3K5, FAM169A, CLMN, TMEM176B, PLA2G2A, SRSF1, RIDA, PCK1, TBC1D31, SLC4A1,
CHST15, CDC42EP4, HS3ST1, VWA1, KDM5D, SPARC, IKZF1, GAS1, COL11A1, PAGE4, MMP7, TUBB2A, BIRC3, STEAP3, MPC1, PSAT1, TSPAN8, SUMO3, PCGF3, PTPN22, HS2ST1, COL6A1, GNMT, KRT23, PLEK,
HP, RGS17, RARRES2, SRC, RBM3, ADH1B, LTB, AKAP11, GSTM3, FASN, ARHGEF12, EIF2S3, HNRNPA3, HNMT, ORM1, GZMK, SLAMF7, CAPG, ANOS1, GTF2I, PPP3CB, MEN1, LST1, NHS, TACSTD2,
PKIA, CCL19, FHOD3, SCNN1A, TEAD4, SLC22A4, CKAP2, EPB42, COL6A3, TNNI2, TMEM158, MYBL1, PPP1R1A, NTAN1, ICMT, MYL2, ZFPM2, PPP1CB, SRI, DCP2, KPNA3, ATP2A2, KLK2, DMAC2L, CXCL9,
AHSP, USP34, SRSF6, UBL3, IGF1, RBM8A, DPYD, ALAS2, KIF14, PRF1, F5, COQ8A, RBM38, PRKDC, MME, GAS2, KIAA0232, MMP12, SLC26A3, ERAP1, MCCC2, CRISPLD2, PCK2, MYH2

Gene set: OXGR1
oxoglutarate receptor 1 (NCBI Entrez Gene Database, 27199)
Link: https://ncbi.nlm.nih.gov/gene/27199
